CB-24-FA25_10uM
Homo sapiens, Harmonizome dataset NIBR DRUG-seq U2OS MoA Box Gene Expression Profiles

Dose=10uM, Spiperone (Novartis, 5265)

Link: https://pubchem.ncbi.nlm.nih.gov/compound/5265
Set type: drug perturbation
Association: gene-drug perturbation associations by differential expression of gene following drug perturbation
Measurement: gene expression by RNA-seq

Increased expression (593):
SDF2L1, EIF4EBP1, SPRR2A, SPRR2B, UPP1, TRIB3, SSR4, CALR, P4HB, SPRR2D, MYDGF, LARP6, SEC61A1, C12orf57, TIMP1, HSPA5, SERP1, PPIB, PYCR1, SLC3A2, SELENOM, BLVRB, FAU, MANF, CRELD2,
ATP6V0B, FKBP1A, SLC1A5, RABAC1, DDOST, HM13, JTB, RPL28, KDELR2, HAX1, RPS18, ATF4, RNF181, DDIT3, HYOU1, SRMS, CDK2AP2, CEBPB, PFDN2, COPE, ECI1, PDIA4, RPN1, TMEM205, TMED9,
RPSA, SEC61B, SHC1, SHMT2, SSR2, NANS, HSP90B1, KLHDC7B, SNU13, TMEM147, SF3B5, LONP1, RPS5, NUPR1, PCK2, PDIA6, COX6A1, YIF1A, RPL22L1, DDIT4, CSRP1, YDJC, IFITM3, CRELD1, OLAH,
SSR3, MOGS, HERPUD1, RPS2, SQSTM1, RPL37A, ZNF593, FKBP2, RPLP1, CIB1, RACK1, SURF4, AKR1A1, GDF15, SEC13, SERPINH1, NDUFB9, ARC, HMGA1, CHAC1, TMEM258, SDC4, RPLP2, ISOC2, RPS27,
CHPF, CCND2, OS9, TMEM214, RPL19, RPL38, MAFF, EIF1, RPS7, UBC, RBCK1, RPL35A, CREB3L4, EDF1, RPL8, TMED2, ZFAND2A, FTL, ZFPL1, GSTP1, SCYL1, DDX49, SCD, SYVN1, FKBP14,
KRT34, SIL1, PPP1R15A, SNRPD2, SLC52A2, LMAN2, DERL1, RPS19BP1, TNFRSF10B, LRRC59, RPL18, MSTO1, GMPPA, CDH15, ASS1, DYRK4, PDIA3, OSCAR, MRPL13, GTPBP2, CDC42EP1, CIAO2B, TMBIM6, EPHA2, PSME2,
MCFD2, ZNRD2, SESN2, HDLBP, SLC35F6, MAP1LC3B, SGCG, SEC11C, GNG5, PTX3, CLIC1, TNFRSF12A, SEC61G, RPL18A, GADD45GIP1, RPS19, SLC38A10, DNAJB11, DERL2, LAMB3, NUCB1, SCAMP3, RPS15A, MAP1LC3B2, INHBE,
LCN2, FDPS, RPS15, OCIAD2, CD63, NDUFA11, SLC7A11, SELENOS, SSR1, NFE2L1, BCAT1, POLR2I, ERCC1, CEBPG, SFTPA2, STX5, BEX2, SPX, TMEM39A, HLA-B, DHCR7, ETV4, AUP1, ETV5, PSMB6,
SUN3, SLC50A1, LRRC75A, SYTL1, TRIM16, OSGIN1, IL20RB, SIGMAR1, PLPP5, EIF6, EDEM2, CKAP4, AURKAIP1, B9D1, ERGIC3, HINT2, ATG101, MZT2B, TRIM25, MILR1, DOK7, RPL41, DPM3, SPCS3, SLFN5,
ZNHIT1, ISG20, WDR74, RRBP1, CCNO, MICALL1, MYC, SCAND1, RSL1D1, PHC2, RPL15, KCNG1, ATP5MC1, PES1, NHP2, FKBP9, XBP1, AAK1, NXT1, NOL7, SELENOK, HEBP2, AIMP2, YKT6, VGF,
TSLP, SLC35B1, MAFG, PTGES3L-AARSD1, HSPA9, SRPRB, G0S2, RPS16, LY6G6F-LY6G6D, WIPI1, ROMO1, YIF1B, MLEC, MRPL52, CSNK2B, PHLDA2, CNPY3, P3H1, RPN2, ROBO4, MTFP1, NDUFV3, TRMT112, PRAF2, ST6GALNAC4,
ABHD14B, CPAMD8, NPM3, MTHFD2, RPL32, NOP53, SYNGR2, UCK2, ANG, POLR3D, MVD, EEF1AKMT4, ADGRE5, KRT18, SWI5, IFRD2, KRTCAP2, TXNDC5, NOP16, ADRM1, HSD17B10, EDEM1, SLC1A4, TOMM40, CLDN1,
EMP3, SRXN1, EXOSC5, TRIM27, RPL37, INSC, ATG13, ARHGEF2, SLC25A39, PRMT1, SLC35C1, KRT10, KCNH8, CYB561, UROD, CANX, IKBKG, ASB1, TCEA1, OAF, MFSD2B, CTU1, RRP9, SLC39A3, FADS2,
SLC39A14, NSDHL, JOSD1, MAF1, NDRG1, SERF2, PXDC1, OST4, NPDC1, TMEM208, BUD23, TMEM101, DNPEP, ATP5ME, TULP3, EBNA1BP2, WBP2, NT5DC2, MED10, PSMA7, FBXL13, FGF21, CLPTM1, LAMP3, SRPRA,
SCG5, PABPC1L, FTH1, PRDX5, ALG12, ALG3, MPG, EMC3, RGS3, AK2, RPL36AL, EXOSC4, BUD31, PLK3, ZFAND3, CNPY1, ERLEC1, SRP72, NUCB2, S100A11, RELB, SLC7A8, GFPT1, ANTXR2, RPL31,
LIN37, TSPYL2, SCAF1, ATF3, UBAC2, COMT, SMAGP, DGKD, SPOP, ALKBH7, POLD2, RPP21, ERP29, CYSTM1, CLCC1, CHURC1-FNTB, MAGOHB, SEL1L, SMDT1, PSMB3, C19orf81, TMEM198, TIMM44, COX4I1, B4GALT2,
UBALD2, KLF2, APEH, TIMM17B, CORO7-PAM16, CREB5, ERP44, LURAP1L, PIH1D1, GPX4, OSTC, YIPF6, SNX22, IL1A, HGS, ARF4, COX5B, GDAP1L1, RPL13A, GLRX, PFN1, UFM1, NDUFS7, TRAPPC6A, PHGDH,
CATSPERG, GALE, TSTD1, COX8A, MPC1, GMPPB, TMED10, LEPROTL1, FUT1, CHCHD2, CASP4, ASNS, MYL12B, TIMMDC1, TLCD5, FRG2C, RBM42, RNASEK, COPZ2, STK40, PEMT, COASY, TMX2, YWHAB, ABHD14A-ACY1,
LTBR, TNFRSF9, SLC35D2, NDUFS3, STK32A, RPAIN, RUSC2, PLAUR, SDF4, GOLT1A, DNAJC10, DPAGT1, RAB39B, CT83, GLT8D2, COL6A2, EIF3G, ERC2, UBA52, MID1IP1, ANKRD11, SLC19A1, CST3, NFKBIB, ADAM17,
N4BP3, DNAJB9, SLC6A9, PSMC4, ATF6B, SLC35A2, SLC35F2, HLA-A, TXNL4B, TAGLN3, MRPL37, PDP2, RPS24, NOMO2, CNPY2, CCNB1IP1, IMP4, HEXA, TXNRD1, PTPRN, IGF2R, SGTB, TNFRSF1A, COQ4, TMPRSS9,
AKT1S1, UNC5B, CISD2, TP53RK, HDDC3, AP4B1, EMD, CDC34, PIGBOS1, ALKBH2, MOGAT1, TXNL4A, DNAJA3, BTAF1, APLP2, RPS12, NOP10, CETN2, ISCU, PPP3CA, SARAF, MED8, SLC25A38, SERPINB8, USP36,
PRDX4, PHB2, DGUOK, MCF2L, TMEM119, VSIG2, ANAPC5, SGTA, ZDHHC4, ANXA6, WDR45, PPP1R16A, RCN1, SLC25A19, PKIG, GHITM, MUC12, FBXO25, MPV17L2, SLC7A5, CD163L1, IL21R, EIF3K, RPL22, RELL2,
DPM2, RFNG, SLC9A1, ALDH18A1, EIF3M, MOCOS, TRMU, EMG1, PTRH1, BOLA2B, TSPO, MUC5AC, RCN3, RANGRF, SOD2, LSR, NDUFB7, RPLP0, NFKB2, NGF, UBE2D3, DRC2, MGLL, REEP5, PITPNM1,
DESI2, AREG, LSM10, PLOD1, MFSD1, BEST1, F12, TNNC1, CALU, ORMDL1, PSPH, GET3, NDUFB11, GOLGB1, BEX5, MICOS13, NAA10, PPOX

Decreased expression (762):
TPM1, HSPB1, CRYAB, EDN2, STMN1, DHRS2, SMIM29, S100A2, PRDX1, CLPTM1L, KRT75, TMSB4X, VPS72, MARCKSL1, ANXA2, HSPA1A, TUBB4B, BMP4, ID1, THY1, RRM2, REXO2, MFAP2, CPA4, MYL6,
JPT1, ACTG1, CXCL14, GSTM4, CALM3, FXYD6-FXYD2, FOXS1, TPI1, SLC12A7, MTCH1, TK1, PCLAF, CENPM, POTEF, TNNT2, CALM2, NES, PDLIM1, DNAJB2, BIRC5, FSTL1, HSD17B4, SAC3D1, MAGED1, HNRNPD,
HDGFL2, TUBA1B, GADD45B, MYL9, CBX2, PRAME, C1QTNF2, CENPF, MRPL14, DEPP1, POLR2L, PFDN1, UCP2, RBM3, MMP24, LOXL1, TACC3, SEMA3F, MVP, ACOT7, FSCN1, C1orf198, PMEPA1, SPTB, SCARA3,
FDXR, SNRNP70, TUBB2B, ANXA11, IGFBP5, XRCC6, GAS6, MXRA8, ADI1, CALB2, CNPY4, UBE2C, CLIC3, NDN, TRIM28, NME4, PDLIM7, HAPLN1, TRAPPC1, ARL4C, PTMA, CAV1, KRT8, GAMT, GSN,
PCLO, TUBB2A, TAGLN, NUP62, CSDC2, SCX, RAB15, PLEKHG3, AURKA, HRCT1, GINS2, LDHA, CRABP2, AHNAK2, CCDC85B, TNNT1, SLC25A1, SSC4D, RBP1, PGK1, SH3BP5, HSP90AB1, MYH9, LOXL4, HCFC1R1,
TIMP2, CAVIN1, MYBL2, DDB2, NUDT16L1, SLC25A10, MXD3, TUBA4A, WNT11, CD59, NPPC, MAB21L4, LRIG1, TRIP6, NONO, ROGDI, ADORA1, COL1A1, PAFAH1B3, RARRES2, TYMS, ACKR3, S100A10, KIFC1, HNRNPAB,
VAMP1, WNT6, GLS2, CLU, TUBA3C, KIF20A, TGM1, RAP2B, FOXO6, SELENOW, NOTCH3, MISP, RHOBTB3, AMPH, LAMA5, SNTA1, MELK, SMARCB1, CNFN, SNRNP25, CDCA3, NME3, GPC1, DLGAP5, MCM3,
DIPK1B, UNC119, TP53I3, RPS28, CLDN4, PHLDB1, MRPS7, HAPLN3, RAB7B, CLTA, PIF1, SMTN, MCM7, DNAJC8, AKR7A2, GPR162, CTSB, AP2M1, MCM5, SKA2, CKB, FBXO2, TCF19, L1CAM, TPGS2,
SLBP, F2R, FRMD5, BCAM, GNAI2, ANXA8L1, CNN3, THAP8, NFIB, CDIP1, TUBB6, KCNJ3, PDLIM2, HOXC11, TBCD, NEK6, CBX1, TNS3, KIF3C, CSE1L, PLK2, SUMO2, CROCC, CTSL, SIPA1,
C5orf46, RAB34, SPACA6, S100A4, PPP1R13L, BEX3, YWHAQ, PODNL1, NPC2, KANK2, ZNF395, TUBA1A, KPNA2, PSMD2, RHOBTB1, C19orf33, LYPD1, RAB11FIP4, MOB3B, HNRNPA2B1, HSPA8, TGFBI, SNN, EIF4E2, SPAG5,
PGF, NDUFAF8, KRT80, YWHAE, CITED2, MMP2, PSRC1, PDXK, TNNI3, ALPP, DHX9, EEPD1, ATOX1, EEF1A2, CDKN2C, BLOC1S1, AURKB, DNMT1, RAN, DCXR, MPRIP, TUBB, SRSF2, PINK1, ANAPC15,
SIVA1, CCDC102A, CRIP2, DYNLL1, CCND1, EI24, MRGBP, USP5, KIF4A, PIDD1, GNPTAB, MAPK1IP1L, RAD54L, LUC7L, GJD3, TPX2, MAPK12, HAGHL, PLCB3, CPNE2, MN1, CDCA8, MKI67, KRT81, CARHSP1,
ARHGEF40, VOPP1, SAFB, PMF1-BGLAP, CNN1, HAUS8, ASF1B, PPP2R1A, TPST2, GSTK1, CALM1, MMP23B, BMPR2, TUBG1, PKMYT1, AMDHD2, LAMTOR4, KNSTRN, ASIC1, BABAM2, WNT5B, NISCH, TCF7L1, CENPX, VAMP8,
KRT14, ADD1, JUP, PKM, FOLR2, PIMREG, TMA7, CA12, TEDC2, PCBP1, PPP1CA, KLC3, RGMA, KHDRBS1, SAMD11, FAM120B, SMARCA4, CCDC80, SMAD6, RASA4B, UXT, LOC112694756, SPTAN1, UBA1, STARD8,
CCNE1, GP6, SH3BGRL3, LMCD1, FZD2, DBN1, ZWINT, TMEM37, KLK6, PPP2R5D, DBNL, SOX4, UBB, SFPQ, LIMS2, SOD1, CDK4, KREMEN2, PIKFYVE, HOMER3, PDZD2, MED24, SELENOO, CKAP5, RPL34,
UQCC2, CRLF1, SRSF3, CHD4, COL16A1, NYNRIN, PRDM2, JPT2, PAQR4, GNB2, SEPHS1, ZMYM3, UQCR10, TIAM2, CYB5A, CDC42, SMAD3, ESCO2, NAP1L4, RIPOR2, NDUFS2, SRSF7, BIK, FOXP1, EHD2,
SNRPC, PLK1, TMEM14A, PEBP1, YWHAH, CERK, PXMP2, TINAGL1, IGFBP6, NREP, RARG, ILK, CMBL, DNAJA1, GPRC5A, MCM6, SGCA, LACTB, NDRG3, CDK6, GLI2, TSPAN3, TMEM106C, FOXM1, APLP1,
CCDC28B, ADAMTS12, CDCA4, EFNA4, EZHIP, TOMM34, SOCS1, CAP1, MDK, HSP90AA1, KCNMB4, COL18A1, NEURL1B, CXXC5, EPHB2, POLR1A, ARLN, REEP2, RNF138, ATP6V0C, TUB, COL8A1, CYTH3, GALNT2, ACTR1A,
ANGPTL2, FN3KRP, STIP1, HCFC1, PPM1G, APEX1, RHPN2, BUB1B, ARHGAP31, CCL26, SYNPO, MTHFD1, EZR, ANO2, SF3B4, BRAT1, EPS8L2, CTSH, HYAL2, CAMK1, TEAD2, RNF43, ARPC1A, NXN, STK25,
SRP14, ABLIM1, SERTAD4, HNRNPA1, U2AF2, SMARCD1, GNPDA1, FHOD1, DAAM2, ENO1, ALDH7A1, KIF22, ZNF467, SUGCT, AOPEP, ESPL1, NCKIPSD, C19orf53, KAZN, ATP5F1A, IL11RA, HMGB2, CDKN3, PTMS, ABHD12,
PSMB5, HMGN3, MYRF, RFC2, MRPL49, MRPL30, SUV39H1, FTSJ3, TAF7, RAB3B, HMCES, BNIP2, CTSV, SPATA33, LMNB1, NCAPD2, GAS2L1, PRXL2B, DPP3, EDIL3, PALM, PIK3IP1, RTL8C, WBP11, MGAT4B,
BIRC7, PDK2, CMTM3, POLA2, PEPD, CEP250, IL18, DNAJB1, CCHCR1, CTXN1, CAMK2G, HNRNPC, AHNAK, ST13, HR, CPNE1, SHMT1, CCT7, PTP4A3, PRPF31, DEF8, OLFML3, LOC102724023, NUP160, CMTM7,
FOXN3, OSBPL10, RBM10, TTC31, RPS20, CAMK2N1, ZNF580, KTN1, HEXIM1, NDUFS5, CREB3L1, TFDP1, PBK, PPDPF, LAPTM4B, CAPNS1, GNB1, TRRAP, RAB26, TRIP12, AK5, APOBEC3B, MYH10, WDR82, FANCA,
B4GALNT1, NDUFA2, METRNL, ZNF207, HDHD5, MYL2, ADORA2A, KLHDC8B, UBE2E3, CCNA2, TP53I11, MBOAT2, TGM2, HP1BP3, DTX2, PPP1CC, FKBP1B, FEN1, POLD1, STON1, KIAA0930, RRP7A, CAPRIN1, AP2A1, TOP2A,
GINS4, RHOT2, IGFBP7, C21orf58, CSTF3, RAB5C, TUBD1, TMEM160, WWP2, ARL6IP1, LUZP1, INPP5J, DECR2, CCM2, TLE5, SVIP, GEMIN4, NPM1, TRAIP, CDC25B, LPCAT4, PPIA, CDK2, YPEL1, TCP11L1,
SGCB, PALM3, USF2, CDA, SERPINE1, SNX7, IMPA2, MCM4, LAYN, EVL, SDC2, UBAP2, PKD1L2, TCF7L2, ATRIP, NUF2, ARRB1, LAGE3, HYLS1, BCAR1, ARPP19, CCDC88A, TMEM98, TCEAL2, PRICKLE2,
TMSB15B, ACAA1, ARHGEF10, KIF5B, MPP7, GDF11, TRO, PUF60, CDK1, EPHB3, RPS27L, PRAG1, SERPING1, HS1BP3, NCAPD3, WSB2, RBMX, ARSI, HACD3, QPRT, DZIP1, RASSF7, PRKRIP1, MAPK1, TLN2,
CAPZA1, EIF3B, CGB3, TMEM63B, KRT17, CDT1, NCOA1, RBPJ, FBXL15, PVALB, SORT1, ITGAE, FAM111A, TELO2, FASTKD3, RBBP8, NCOA6, TRIOBP, HNRNPUL1, UBTF, GPNMB, SNX12, DCBLD1, CASP9, KDM1A,
ATF7IP, KHK, POLR2A, DPYSL3, TGFB1, FST, GPX1, RANGAP1, CENPC, CHST14, NTHL1, NUCKS1, RARA, MEA1, NSD2, MRPS34, TSPAN10, JPH4, PRIM2, PLIN3, TCEA2, DCTPP1, CCT3, NPLOC4, B4GAT1,
RHOB, TOMM7, TMEM91, WRAP73, TTYH1, RASSF4, AXIN2, SLC44A2, SNAP47, ARF5, CDCA5, FLOT2, PCBP4, TLN1, CCNB1, RAET1G, RRP36, NRM, ARHGEF39, TP73, NAE1, COMMD4, FANCD2, IFI30, ZNF185,
SP6, CLCN5, TPM2, CFDP1, HDAC1, GALNT17, PHLDB2, TNIP2, RECQL4, EIF4A3, PFKP, PLEKHG2
